Vortioxetine_SW 1088
Homo sapiens, Harmonizome dataset Tahoe Therapeutics Tahoe 100M Perturbation Atlas

Vortioxetine perturbation in SW 1088 cell line (Tahoe Therapeutics)

Set type: drug perturbation
Association: gene-drug perturbation associations by differential expression of gene following drug perturbation
Measurement: gene expression by RNA-seq

Increased expression (100):
- IGFBP3 (insulin like growth factor binding protein 3)
- HSP90B1 (heat shock protein 90 beta family member 1)
- MYH9 (myosin heavy chain 9)
- FN1 (fibronectin 1)
- LOC112694756 (uncharaterized LOC112694756)
- ERRFI1 (ERBB receptor feedback inhibitor 1)
- FTL (ferritin light chain)
- COL6A2 (collagen type VI alpha 2 chain)
- RPS3 (ribosomal protein S3)
- COL5A1 (collagen type V alpha 1 chain)
- HSPA5 (heat shock protein family A (Hsp70) member 5)
- GBE1 (1,4-alpha-glucan branching enzyme 1)
- PSD3 (pleckstrin and Sec7 domain containing 3)
- DPYD (dihydropyrimidine dehydrogenase)
- PUM2 (pumilio RNA binding family member 2)
- VIM (vimentin)
- CANX (calnexin)
- PGK1 (phosphoglycerate kinase 1)
- CALR (calreticulin)
- APLP2 (amyloid beta precursor like protein 2)
- POTEF (POTE ankyrin domain family member F)
- PGM3 (phosphoglucomutase 3)
- SEMA5A (semaphorin 5A)
- BPTF (bromodomain PHD finger transcription factor)
- GLG1 (golgi glycoprotein 1)
- RAB6A (RAB6A, member RAS oncogene family)
- LRRFIP1 (LRR binding FLII interacting protein 1)
- CTSB (cathepsin B)
- EDIL3 (EGF like and discoidin domains 3)
- P4HA2 (prolyl 4-hydroxylase subunit alpha 2)
- ATRX (ATRX chromatin remodeler)
- TTC3 (tetratricopeptide repeat domain 3)
- DYNC1H1 (dynein cytoplasmic 1 heavy chain 1)
- EFNA5 (ephrin A5)
- ARB2A (ARB2 cotranscriptional regulator A)
- TPM2 (tropomyosin 2)
- HDLBP (high density lipoprotein binding protein)
- TASOR2 (transcription activation suppressor family member 2)
- CALU (calumenin)
- RABGEF1 (RAB guanine nucleotide exchange factor 1)
- HNRNPH1 (heterogeneous nuclear ribonucleoprotein H1)
- HMGA2 (high mobility group AT-hook 2)
- SFTPA2 (surfactant protein A2)
- NKTR (natural killer cell triggering receptor)
- SLC25A37 (solute carrier family 25 member 37)
- RRBP1 (ribosome binding protein 1)
- RPL4 (ribosomal protein L4)
- GOLGA4 (golgin A4)
- RPS8 (ribosomal protein S8)
- LCOR (ligand dependent nuclear receptor corepressor)
- C1D (C1D nuclear receptor corepressor)
- IGF2BP2 (insulin like growth factor 2 mRNA binding protein 2)
- RAD51B (RAD51 paralog B)
- TM9SF4 (transmembrane 9 superfamily member 4)
- COPA (coat protein complex I subunit alpha)
- LHFPL2 (LHFPL tetraspan subfamily member 2)
- PRSS23 (serine protease 23)
- GNAI3 (G protein subunit alpha i3)
- TMSB4X (thymosin beta 4 X-linked)
- TAF15 (TATA-box binding protein associated factor 15)
- MACF1 (microtubule actin crosslinking factor 1)
- PPP1R12B (protein phosphatase 1 regulatory subunit 12B)
- COL6A3 (collagen type VI alpha 3 chain)
- FLNA (filamin A)
- LAMB1 (laminin subunit beta 1)
- PIAS2 (protein inhibitor of activated STAT 2)
- PITPNC1 (phosphatidylinositol transfer protein cytoplasmic 1)
- PTGES2 (prostaglandin E synthase 2)
- PDE4D (phosphodiesterase 4D)
- SEC24D (SEC24 homolog D, COPII component)
- ZSWIM6 (zinc finger SWIM-type containing 6)
- RPL34 (ribosomal protein L34)
- BDP1 (BDP1 general transcription factor IIIB subunit)
- MMAB (metabolism of cobalamin associated B)
- RNF145 (ring finger protein 145)
- ACTN4 (actinin alpha 4)
- YEATS2 (YEATS domain containing 2)
- RBM33 (RNA binding motif protein 33)
- SERINC1 (serine incorporator 1)
- RPL9 (ribosomal protein L9)
- MORF4L2 (mortality factor 4 like 2)
- FAM168A (family with sequence similarity 168 member A)
- CCDC88A (coiled-coil and HOOK domain protein 88A)
- TMEM184B (transmembrane protein 184B)
- PDXDC1 (pyridoxal dependent decarboxylase domain containing 1)
- SCARB2 (scavenger receptor class B member 2)
- AFF3 (ALF transcription elongation factor 3)
- RASA3 (RAS p21 protein activator 3)
- RB1 (RB transcriptional corepressor 1)
- KAZN (kazrin, periplakin interacting protein)
- CUL4A (cullin 4A)
- SDK1 (sidekick cell adhesion molecule 1)
- ATP1B3 (ATPase Na+/K+ transporting subunit beta 3)
- MSN (moesin)
- TIMP2 (TIMP metallopeptidase inhibitor 2)
- RPL5 (ribosomal protein L5)
- VDAC1 (voltage dependent anion channel 1)
- DDX17 (DEAD-box helicase 17)
- ITGAV (integrin subunit alpha V)
- RPL35A (ribosomal protein L35a)

Decreased expression (100):
- GAPDH (glyceraldehyde-3-phosphate dehydrogenase)
- MT2A (metallothionein 2A)
- B2M (beta-2-microglobulin)
- ZC3HAV1 (zinc finger CCCH-type containing, antiviral 1)
- NAMPT (nicotinamide phosphoribosyltransferase)
- COL1A2 (collagen type I alpha 2 chain)
- ZNF292 (zinc finger protein 292)
- SERPINE1 (serpin family E member 1)
- AP3B1 (adaptor related protein complex 3 subunit beta 1)
- ESYT2 (extended synaptotagmin 2)
- P4HA1 (prolyl 4-hydroxylase subunit alpha 1)
- MAP1B (microtubule associated protein 1B)
- SPARC (secreted protein acidic and cysteine rich)
- FNDC3B (fibronectin type III domain containing 3B)
- CRIM1 (cysteine rich transmembrane BMP regulator 1)
- ADM (adrenomedullin)
- RTN4 (reticulon 4)
- RBPJ (recombination signal binding protein for immunoglobulin kappa J region)
- STC1 (stanniocalcin 1)
- SPAG9 (sperm associated antigen 9)
- LOX (lysyl oxidase)
- KLF7 (KLF transcription factor 7)
- HYCC1 (hyccin PI4KA lipid kinase complex subunit 1)
- SEC31A (SEC31 homolog A, COPII component)
- NR3C1 (nuclear receptor subfamily 3 group C member 1)
- PNRC1 (proline rich nuclear receptor coactivator 1)
- PDIA3 (protein disulfide isomerase family A member 3)
- UBE2D3 (ubiquitin conjugating enzyme E2 D3)
- PRRC2C (proline rich coiled-coil 2C)
- WAC (WW domain containing adaptor with coiled-coil)
- IL6ST (interleukin 6 cytokine family signal transducer)
- AKAP12 (A-kinase anchoring protein 12)
- RBM39 (RNA binding motif protein 39)
- INHBA (inhibin subunit beta A)
- SDC4 (syndecan 4)
- ERO1A (endoplasmic reticulum oxidoreductase 1 alpha)
- TIMP3 (TIMP metallopeptidase inhibitor 3)
- MARCKS (myristoylated alanine rich protein kinase C substrate)
- SMAD3 (SMAD family member 3)
- CTNNA1 (catenin alpha 1)
- ARF4 (ARF GTPase 4)
- PDE10A (phosphodiesterase 10A)
- UBR5 (ubiquitin protein ligase E3 component n-recognin 5)
- HLA-C (major histocompatibility complex, class I, C)
- SOD2 (superoxide dismutase 2)
- HIP1 (huntingtin interacting protein 1)
- ZMYND8 (zinc finger MYND-type containing 8)
- ELL2 (elongation factor for RNA polymerase II 2)
- H3-3B (H3.3 histone B)
- PRRC1 (proline rich coiled-coil 1)
- TENT5A (terminal nucleotidyltransferase 5A)
- JARID2 (jumonji and AT-rich interaction domain containing 2)
- NUP153 (nucleoporin 153)
- CYLD (CYLD lysine 63 deubiquitinase)
- HLA-B (major histocompatibility complex, class I, B)
- ARRDC3 (arrestin domain containing 3)
- RNF213 (ring finger protein 213)
- KDM6A (lysine demethylase 6A)
- FOSL1 (FOS like 1, AP-1 transcription factor subunit)
- TRIO (trio Rho guanine nucleotide exchange factor)
- ALCAM (activated leukocyte cell adhesion molecule)
- MAP4K5 (mitogen-activated protein kinase kinase kinase kinase 5)
- TPR (translocated promoter region, nuclear basket protein)
- ADAM9 (ADAM metallopeptidase domain 9)
- RAI14 (retinoic acid induced 14)
- QKI (QKI, KH domain containing RNA binding)
- NUCB2 (nucleobindin 2)
- IL6 (interleukin 6)
- MAP3K20 (mitogen-activated protein kinase kinase kinase 20)
- GPRC5A (G protein-coupled receptor class C group 5 member A)
- CALM2 (calmodulin 2)
- AGAP1 (ArfGAP with GTPase domain, ankyrin repeat and PH domain 1)
- TFG (trafficking from ER to golgi regulator)
- ARPC5 (actin related protein 2/3 complex subunit 5)
- AKAP13 (A-kinase anchoring protein 13)
- SUCO (SUN domain containing ossification factor)
- UBC (ubiquitin C)
- CDC50A (cell division cycle 50 P4-ATPase accessory subunit A)
- UBA6 (ubiquitin like modifier activating enzyme 6)
- CYP1B1 (cytochrome P450 family 1 subfamily B member 1)
- IL7R (interleukin 7 receptor)
- CCNI (cyclin I)
- NUP58 (nucleoporin 58)
- EMP1 (epithelial membrane protein 1)
- EHD2 (EH domain containing 2)
- PPP1CB (protein phosphatase 1 catalytic subunit beta)
- UBE2R2 (ubiquitin conjugating enzyme E2 R2)
- RICTOR (RPTOR independent companion of MTOR complex 2)
- PI3 (peptidase inhibitor 3)
- ANKRD33B (ankyrin repeat domain 33B)
- EGR1 (early growth response 1)
- GARS1 (glycyl-tRNA synthetase 1)
- ANXA1 (annexin A1)
- NFAT5 (nuclear factor of activated T cells 5)
- STAT3 (signal transducer and activator of transcription 3)
- KHDC4 (KH domain containing 4, pre-mRNA splicing factor)
- PRKD3 (protein kinase D3)
- DDX60 (DExD/H-box helicase 60)
- CCNL1 (cyclin L1)
- ZFAND3 (zinc finger AN1-type containing 3)
